# GSE164874 5 V 10 PREDNISOLONE HUMAN

Organism: Homo sapiens
Source: Enrichr library RummaGEO DrugPerturbations 2025
Set type: genes differentially expressed after treatment with a drug or compound
Resource: https://rummageo.com/

Up-regulated or higher (1575):
A2M, AACS, ABAT, ABCA5, ABCA6, ABCA8, ABCA9, ABCB5, ABCC2, ABCC4, ABCC8, ABHD3, ABI3BP, ACBD7, ACE, ACSBG1, ACSL1, ACSL6, ACSM3, ACSS1, ACTG2, ADAM22, ADAM33, ADAM9, ADAMTS12,
ADAMTS15, ADAMTS3, ADAMTS9, ADAMTSL3, ADAMTSL4, ADARB2, ADCY2, ADCY5, ADCY8, ADCYAP1, ADCYAP1R1, ADD2, ADD3, ADGRB3, ADGRF5, ADGRG1, ADGRG2, ADGRV1, ADH1B, ADH1C, ADM, ADPRHL1, ADRA1B, ADRA2B, AFDN,
AFF1, AFTPH, AGAP1, AGBL1, AGFG2, AGL, AGTPBP1, AHCYL2, AHSG, AJAP1, AK4, AK5, AK7, AKAP1, AKAP7, AKR1C3, ALCAM, ALDH1A2, ALDH1L1, ALDH3B1, ALDH6A1, ALK, ALKAL2, ALOX15B, AMER2,
AMPD1, ANGPT1, ANK1, ANK2, ANKRD1, ANKRD33B, ANKRD45, ANKRD6, ANKS1B, ANO1, ANPEP, ANTXR2, ANXA1, ANXA4, AP1G2, AP2B1, AP3B2, APBA1, APBA2, APBB1, APCDD1, APLP1, APOD, APOL2, APOLD1,
APOOL, ARHGAP20, ARHGAP26, ARHGAP29, ARHGAP33, ARHGAP36, ARHGAP44, ARHGAP6, ARHGDIB, ARHGEF4, ARID3A, ARK2C, ARL4C, ARRB1, ARRDC2, ARRDC3, ARSD, ARSL, ART3, ASB4, ASB5, ASB9, ASCL1, ASIC1, ASPH,
ASPNAT, ASTN1, ATAD1, ATCAY, ATP10D, ATP1A2, ATP1A3, ATP1A4, ATP1B1, ATP1B2, ATP1B4, ATP2B4, ATP5F1C, ATP5MK, ATP5PD, ATP6V0A1, ATP6V0E1, ATP6V1B1, ATP6V1G2, ATP9A, ATPAF1, AUH, AXIN2, B2M, B3GALT5,
B3GAT1, B3GAT2, B4GALNT1, BAALC, BAG1, BAIAP3, BCAN, BCAS1, BCL11B, BCL2L1, BDH1, BECN1, BECN2, BEX2, BHLHE22, BID, BMP5, BMP7, BNC1, BRINP3, BRSK2, BSN, BTBD1, BTBD17, BUB1B-PAK6,
C14orf180, C17orf58, C1orf21, C1orf226, C1QTNF1, C1QTNF7, C1R, C1S, C3, C3orf70, C4A, C6orf118, CA14, CA4, CAB39L, CABP7, CACNA1A, CACNA2D3, CACNG1, CACNG2, CACNG4, CACNG5, CACNG7, CACNG8, CADM2,
CADM3, CALB1, CALD1, CALHM4, CALM1, CALM2, CAMK2N2, CAMK4, CAMKV, CANX, CAPN2, CARMIL2, CARMIL3, CARS2, CASP1, CASP4, CASQ2, CASTOR1, CAV1, CAVIN2, CBLN1, CBLN2, CBLN3, CCDC184, CCDC190,
CCDC68, CCL20, CCN2, CCND1, CCND3, CCNDBP1, CD163L1, CD1D, CD200, CD24, CD302, CD36, CD4, CD44, CD47, CD79B, CD83, CDC42EP2, CDC42EP4, CDH13, CDH20, CDH23, CDH4, CDH5, CDH6,
CDHR1, CDHR3, CDK15, CDK18, CDKL2, CDKN1B, CDKN2C, CDO1, CEBPD, CELF3, CELF5, CELSR1, CELSR2, CEMIP, CEP15, CFAP221, CFAP43, CFAP90, CFAP91, CFC1, CFC1B, CFH, CFI, CFL2, CHD6,
CHGA, CHGB, CHL1, CHMP1B, CHN1, CHRNA3, CHRNB2, CHRNB3, CHST15, CHST2, CHST3, CHST7, CILP, CITED2, CKM, CKMT1A, CKMT2, CLCN2, CLDN11, CLDND1, CLEC3B, CLVS1, CLVS2, CLXN, CMKLR1,
CMYA5, CNDP2, CNIH2, CNN1, CNNM1, CNRIP1, CNTN2, CNTN4, CNTN5, CNTNAP2, CNTNAP3, CNTNAP3B, CNTNAP5, COL11A1, COL15A1, COL4A1, COL4A2, COL4A6, COL5A3, COL6A5, COL6A6, COL7A1, COL8A1, COLEC12, CORIN,
CORO2B, CORO6, COTL1, COX5B, COX6C, COX7B, COXFA4L2, CP, CPAMD8, CPE, CPED1, CPLX2, CPM, CPXM1, CRABP1, CRB2, CRIM1, CRYAB, CSF1, CSPG5, CST3, CSTB, CTNNA2, CTNND2, CTTNBP2,
CTXND1, CX3CL1, CXADR, CXCL1, CXCL10, CXCL8, CXXC1, CYCS, CYP1B1, CYP2J2, CYP4V2, CYP4Z1, CYTH3, DAAM2, DACH2, DBNDD2, DCBLD2, DCC, DCN, DCUN1D5, DDN, DDR1, DECR1, DEFB103B, DENND2A,
DGKE, DGKG, DGKI, DGLUCY, DHCR24, DHRS4L2, DHRS7C, DIPK1C, DIRAS2, DIRAS3, DISP2, DISP3, DKK3, DLL3, DMBT1, DMKN, DNAAF11, DNAH7, DNAH9, DNAJB4, DNER, DOCK10, DOCK4, DOCK5, DPF1,
DPF3, DPYS, DPYSL2, DPYSL5, DRAM1, DRAXIN, DRC8, DRGX, DSC3, DSCAM, DTD1, DTNA, DTX4, DUSP10, DUSP12, DUSP2, DUSP29, DUSP5, DUSP6, DUSP8, EBF1, ECE1, ECM1, ECM2, EEF1A2,
EFCC1, EFEMP1, EFNB2, EFNB3, EGF, EGFLAM, EGFR, EIF1AY, ELAVL3, ELAVL4, ELL2, ELL3, ELMOD1, ELOVL2, ELOVL6, EMILIN2, EMILIN3, EMP2, ENDOD1, ENHO, ENKUR, ENPEP, ENPP2, ENSA, ENTPD2,
EPAS1, EPB41L3, EPCIP, EPDR1, EPHA7, EPHB1, EPHB6, EPN2, EPS8, EPS8L1, ERBB4, ERC2, ERO1A, ERRFI1, ESPN, ESYT2, ETFB, ETS2, ETV1, ETV4, ETV5, EVA1C, F3, F8, FABP3,
FABP7, FAH, FAIM, FAM107A, FAM110A, FAM124A, FAM131B, FAM162B, FAM167A, FAM169A, FAM171B, FAM181B, FAM184A, FAM184B, FAM219A, FAM240B, FAM240C, FAM43A, FAM43B, FAM78B, FAM81A, FAM89A, FANCE, FAXC, FBLN2,
FBXL16, FBXO21, FCRLA, FDPS, FEM1B, FEM1C, FETUB, FEZ2, FFAR3, FGF12, FGF14, FGF4, FGF6, FGFR2, FGFR3, FHL5, FIBCD1, FKBP1B, FKBP5, FLNB, FLT1, FMN2, FMO4, FMOD, FOXJ1,
FRAT2, FRMPD3, FSTL1, FTH1, FTL, FUT9, FZD1, FZD10, FZD6, FZD9, G0S2, GABBR2, GABRA2, GABRA3, GABRQ, GADD45A, GALNT1, GALNT11, GALNT15, GALNTL6, GAP43, GAS2L3, GAS6, GAS7, GASK1B,
GATD3, GBA2, GBX2, GCNT2, GCNT4, GDAP1, GDAP1L1, GDF10, GDF11, GDF3, GDF7, GDPD2, GFPT2, GGT5, GGTA1, GJA3, GLDC, GLIS1, GLP1R, GLRA2, GLRX, GLUL, GLYAT, GNAI1, GNAO1,
GNG11, GNG2, GNG3, GNG4, GOLT1A, GORASP1, GPC5, GPM6A, GPM6B, GPR137B, GPR158, GPR26, GPSM2, GPX3, GREB1, GREB1L, GRIA1, GRIA2, GRID1, GRID2, GRIK3, GRIK5, GRK3, GRM5, GRPEL1,
GSTA4, GSTK1, GSX2, GUCY1A2, H1-2, H2AC6, H2AJ, H4C15, HACD1, HAPLN3, HBA1, HCN3, HCN4, HDHD2, HECW1, HES5, HHIP, HIF3A, HIPK2, HLA-A, HLA-C, HLF, HMGCS1, HOXB5, HOXB6,
HOXB7, HOXB8, HOXB9, HOXD10, HPCAL1, HS3ST1, HS6ST1, HSD11B2, HSPA5, HSPB8, HTR3A, ICA1L, ICAM1, ICAM5, ID2, ID3, ID4, IDH1, IDI1, IER5, IFI30, IFI44L, IFI6, IFIT1, IFIT2,
IFIT5, IFITM1, IFITM3, IFNAR1, IFNGR1, IGDCC3, IGF2R, IGFBP6, IGFBP7, IGFBPL1, IGSF11, IGSF8, IKBIP, IKZF1, IKZF2, IL16, IL1R1, IL1RAP, IL33R, IL6R, IL6ST, IMPG2, INA, INAFM2, INHBB,
INSYN2B, IQSEC3, IRAG1, IRAK3, IRS2, IRX1, IRX2, ISCA1, ISM1, ITGA1, ITGA10, ITGA8, ITGB4, ITGB8, ITPKB, ITPR2, ITPR3, IZUMO4, JADE2, JAG1, JAKMIP2, JPH1, JUN, KALRN, KAT2B,
KAZN, KBTBD11, KCNA3, KCNB1, KCNC1, KCND2, KCNE3, KCNIP1, KCNJ10, KCNK10, KCNK2, KCNQ2, KCNQ3, KCNS2, KCTD16, KDR, KIAA0408, KIAA1191, KIDINS220, KIF21A, KIF3C, KIF5A, KIF5C, KIRREL2, KIRREL3,
KIT, KITLG, KLF15, KLF4, KLF6, KLF9, KLHDC8A, KLHL29, KLHL35, KLHL4, KLHL40, KLKB1, KRT19, KRT25, L1CAM, LAD1, LAMA2, LAMB1, LAMC1, LAMC3, LAPTM5, LASP1, LAYN, LDLR, LDLRAP1,
LEPROT, LGALS3, LGALSL, LGI1, LGR6, LHFPL3, LHFPL6, LHX1, LHX3, LIFR, LIMD1, LINGO1, LIX1, LMO3, LMOD1, LMTK3, LMX1B, LONRF1, LONRF2, LPAR2, LPAR6, LPCAT1, LPIN1, LPIN3, LPL,
LRP1B, LRP2, LRP8, LRRC10B, LRRC17, LRRC32, LRRC4, LRRC4B, LRRC7, LRRN2, LRRTM2, LSAMP, LXN, LYN, LYRM2, LYVE1, LZTFL1, LZTS1, LZTS3, MAB21L1, MAF, MAFA, MAGED4, MAGI2, MALL,
MAN1A2, MAN1C1, MANEA, MANEAL, MAOA, MAOB, MAP1B, MAP2K6, MAP3K12, MAP3K5, MAP3K8, MAP6, MAP7, MAP7D2, MAP9, MAPK10, MAPK4, MAPK8IP2, MAPRE2, MAPT, MARCHF10, MARK1, MARVELD3, MASP1, MAT2A,
MATCAP1, MATCAP2, MATN3, MBNL2, MCCC1, MCEE, MCF2L, MDGA2, MEDAG, MEGF11, MEGF9, MEIS1, MEIS2, METAP2, METRN, METRNL, MFGE8, MGAM2, MGAT5B, MGLL, MGST1, MGST3, MICAL2, MILR1, MINDY4,
MKRN3, MLC1, MMP12, MMP19, MMP24, MMRN1, MPZL1, MRGPRF, MRO, MRS2, MS4A8, MSI1, MSI2, MSMO1, MSTN, MSX1, MT1E, MT1G, MT1X, MT2A, MT3, MTARC1, MTMR7, MTR, MTRF1L,
MTUS1, MUSK, MUSTN1, MXD1, MXI1, MYBPC1, MYBPC3, MYCBP2, MYH1, MYH6, MYH8, MYL1, MYL10, MYL12A, MYLK, MYLK2, MYLK3, MYO1B, MYO3A, MYO5A, MYOCD, MYOM2, MYORG, MYOZ1, MYT1L,
NABP1, NALF1, NALF2, NAP1L2, NAP1L3, NAP1L5, NCAM2, NCAN, NCKAP5, NDNF, NDRG2, NDRG4, NDST4, NDUFA5, NDUFB5, NEBL, NEDD9, NEUROD4, NFASC, NFATC2, NFIL3, NFKBIA, NFKBIZ, NHLH1, NHLH2,
NID1, NIPAL2, NIPSNAP2, NKD1, NLGN1, NLGN3, NLGN4X, NMNAT2, NOL6, NOS1AP, NOVA1, NOVA2, NPAS1, NPAS2, NPAS3, NPPA, NPPC, NPRL3, NPTX1, NPTX2, NPY, NR1H3, NR2F1, NR4A3, NR6A1,
NRCAM, NRN1, NRXN1, NRXN3, NSDHL, NSG1, NSG2, NTN1, NTNG2, NTRK2, NTRK3, NWD1, NWD2, NXPH3, OLFM1, OLIG3, OPRK1, ORMDL1, OSGIN2, OSMR, OTUD1, OTUD7A, OTULINL, OTX2, P2RX3,
P2RY1, P2RY8, PABIR1, PACSIN3, PAPLN, PAQR8, PARD3B, PATJ, PAX3, PAX5, PAX6, PAX8, PBK, PBX3, PCCA, PCDH1, PCDH10, PCDH11X, PCDH20, PCDH7, PCDH8, PCDH9, PCDHA4, PCDHGB4, PCP4,
PCP4L1, PCSK5, PCSK6, PCYOX1, PCYT1B, PCYT2, PDE1A, PDE2A, PDE3B, PDE4B, PDE4D, PDE4DIP, PDE7B, PDE8B, PDE9A, PDGFRB, PDHB, PDK4, PDPN, PDZD2, PDZD4, PEG10, PEG3, PELI1, PELI2,
PEMT, PER1, PEX11B, PFKM, PFKP, PGCKA1, PGM2, PGRMC1, PHACTR3, PHF21B, PHLDA2, PHLPP1, PHYHIP, PHYHIPL, PI15, PIAS1, PIGA, PIGZ, PIK3CB, PIK3R1, PIP5K1B, PITPNC1, PKHD1L1, PKIA, PKMYT1,
PKP2, PLA2G2A, PLA2G4A, PLAC9, PLAGL1, PLAT, PLAUR, PLB1, PLCB1, PLCB4, PLCL1, PLEKHA2, PLEKHA6, PLEKHG4B, PLIN2, PLOD1, PLPPR1, PLSCR1, PLTP, PLXNA4, PNMA1, PNMA2, PNMA3, PNMA6A, PNMA8C,
PNRC1, PNRC2, PODXL, PON2, POPDC3, POU3F2, POU3F3, POU3F4, POU4F1, PPA1, PPARA, PPARG, PPARGC1A, PPFIA2, PPL, PPME1, PPP1CB, PPP1R12C, PPP1R1A, PPP1R1B, PPP1R21, PPP1R26, PPP1R27, PPP1R3A, PPP1R3C,
PPP2R2B, PPP2R2C, PPP2R3A, PPP3CC, PPP4R4, PPP5C, PRCP, PRDM11, PRDM12, PRDM13, PRDM16, PREX1, PRIMA1, PRKAR2B, PRKCA, PRKCD, PRNP, PRODH, PRR32, PRR5L, PRRG1, PRTG, PRXL2A, PSD2, PSMA7,
PTCH1, PTCHD4, PTGDR2, PTGDS, PTGR3, PTGS1, PTH1R, PTN, PTPRG, PTPRH, PTPRK, PTPRN2, PTPRU, PTPRZ1, PTX3, PXMP2, PXYLP1, PYGL, PYGM, RAB11FIP1, RAB14, RAB20, RAB31, RAB36, RAB39B,
RAB3B, RAB3C, RAB6B, RAB7B, RADX, RAMACL, RAMP1, RAPGEF5, RAPH1, RARRES1, RASD2, RASGRP2, RASSF2, RASSF3, RASSF8, RBFOX3, RBM43, RBM47, RBPMS, REC8, RECK, REEP5, RERG, RFX4, RFX8,
RGCC, RGS2, RGS20, RGS6, RGS8, RHBDF2, RHBDL3, RHOU, RHPN2, RIC3, RIMBP2, RIMS2, RIPOR3, RIPPLY3, RNASET2, RND2, RNF13, RNF130, RNF152, RNF19A, RNF24, ROBO3, RORA, RPRML, RPS6KA2,
RRAS2, RTL1, RTL5, RTN1, RUBCNL, RUNDC3A, RUNDC3B, RWDD4, S100A10, S100A6, S100B, S1PR1, S1PR3, SAA2, SALL1, SALL3, SALL4, SAMD9, SAMHD1, SAP18, SARM1, SBSPON, SCARA5, SCARB1, SCD,
SCG2, SCG3, SCGB1D1, SCN1A, SCN2A, SCN3A, SCN7A, SCN8A, SCRT1, SCRT2, SCUBE1, SCUBE2, SDC3, SDK1, SEC11C, SEC14L1, SECTM1, SELENOP, SELENOT, SEMA3E, SEMA4B, SEMA5A, SEMA5B, SEPTIN3, SEPTIN4,
SERINC1, SERINC3, SERPINB12, SERPINE1, SESN1, SEZ6, SEZ6L, SEZ6L2, SFMBT1, SFMBT2, SFXN5, SGCE, SGCG, SGIP1, SH3D19, SH3GL2, SH3GL3, SH3RF2, SHANK2, SHC3, SHE, SHFL, SHISAL1, SHROOM2, SIK2,
SIPA1L2, SIRPA, SKOR1, SLAIN1, SLAMF1, SLC10A2, SLC12A8, SLC15A3, SLC16A12, SLC18A1, SLC1A1, SLC1A2, SLC1A3, SLC1A4, SLC22A15, SLC22A23, SLC22A3, SLC24A4, SLC25A12, SLC25A23, SLC25A27, SLC25A4, SLC2A1, SLC32A1, SLC35F1,
SLC37A1, SLC38A1, SLC38A3, SLC44A1, SLC4A4, SLC4A8, SLC5A1, SLC6A1, SLC6A12, SLC6A13, SLC6A15, SLC6A5, SLC7A14, SLC7A2, SLC8B1, SLC9A2, SLC9A9, SLCO1C1, SLCO2A1, SLIT2, SLIT3, SLITRK1, SLITRK2, SLITRK6, SLN,
SMAD1, SMAP2, SMIM10L2B, SMIM3, SMOX, SMTNL2, SMYD2, SNAI2, SNAP25, SNAP91, SNCA, SNCG, SNED1, SNTA1, SNX25, SNX6, SOAT2, SOX1, SOX13, SOX2, SOX21, SOX3, SOX5, SOX9, SPAG4,
SPARCL1, SPATA13, SPATA6, SPNS2, SPOCK1, SPOCK2, SPON2, SQLE, SRGN, SRPX, SRPX2, SRRM4, SSPN, SSTR2, ST18, ST3GAL1, ST6GALNAC2, ST8SIA1, ST8SIA2, ST8SIA4, STAC2, STARD7, STAT5A, STIM1, STING1,
STMN1, STMN2, STMN3, STMN4, STX12, STXBP5L, STXBP6, SULT1E1, SUSD3, SUSD5, SYBU, SYNDIG1, SYNM, SYP, SYPL2, SYT1, SYT12, SYT13, SYT14, SYT2, SYT4, SYT5, SYT7, SYTL4, TAC1,
TACR1, TAFA2, TAFA4, TAFA5, TAGLN3, TBC1D12, TBC1D9, TBX18, TCAP, TCIM, TCN2, TCTA, TDRD10, TECRL, TENM2, TENT5B, TFAP2A, TFAP2B, TFEC, TFPI, TGFBR2, TGFBR3, TGM2, THBS1, THSD7A,
TIMM21, TIMP3, TIMP4, TIPARP, TKTL1, TLCD3B, TLE1, TLR3, TLX3, TM2D2, TM4SF1, TMBIM6, TMCO1, TMEM100, TMEM107, TMEM132B, TMEM132C, TMEM132D, TMEM145, TMEM151B, TMEM158, TMEM163, TMEM178B, TMEM192, TMEM200B,
TMEM200C, TMEM255A, TMEM50A, TMOD1, TMOD2, TMT1A, TMT1B, TMX2, TNFAIP3, TNFAIP6, TNFRSF11B, TNFRSF1B, TNFRSF21, TNMD, TNNT3, TNRC6C, TNS2, TNXB, TOX, TOX3, TPBG, TPCN1, TPD52, TPPP, TPST2,
TRAK2, TREM1, TRIM22, TRIM35, TRIM38, TRIM56, TRIM63, TRIM67, TRIM71, TRIM9, TRMT9B, TRNP1, TRPC3, TRPC4, TSC22D3, TSHZ1, TSPAN11, TSPAN14, TSPAN18, TSPAN5, TSPAN7, TSPOAP1, TTBK1, TTC39C, TTC9B,
TTLL3, TTYH1, TUBA3E, TUBA8, TUBB2B, TUBB3, TUNAR, TWIST1, TXNIP, TYMS, TYRO3, UBE2QL1, UCHL1, UGCG, UNC13A, UNC5C, UNC80, UNC93B1, UNCX, UQCR10, USP51, USP53, VAPA, VCAM1, VEGFD,
VIPR2, VSNL1, VSTM2A, VWCE, VWDE, WASF3, WDR17, WDR47, WDR86, WIPF3, WLS, WNK2, WNK4, WNT16, WNT2B, WNT3, WNT4, WNT7A, WNT7B, WSCD1, WSCD2, WT1, WWC1, XK, XKR4,
XKR7, XPR1, YIPF7, ZBTB16, ZBTB46, ZBTB7C, ZCCHC12, ZDHHC3, ZFP36L2, ZHX3, ZIC1, ZIC2, ZIC3, ZIC4, ZIC5, ZMAT1, ZMYND10, ZNF385D, ZNF395, ZNF396, ZNF436, ZNF660, ZNF823, ZNHIT1, ZSWIM5

Down-regulated or lower (993):
CAMK2G FIBIN NANOS3 BACE2 MYO5B CHRNA9 DIP2B RBM18 C2orf92 AMER1 KIAA1549 TMTC1 RHOQ HMCN1 SFRP4 NINJ2 LPA MPP2 PLPPR2 BCL2L2 CMTM4 BKGD INHBE SERPINE2 STAC
PRKAG3 GALNT10 GRAMD1B LIPG FOLR2 DHX57 PAX7 KRT40 BCL11B INAVA ST8SIA6 FCHSD2 ARHGAP23 TANC1 JAK1 AKNAD1 STYXL2 MEST SLTM KAZALD1 SPATS2L GABARAPL1 USP46 P4HA3 TNFSF15
THBS3 ACVR1 FBXO32 AMOTL1 ANO10 STK26 GJA5 HMGXB3 ZBTB18 LRFN5 PTP4A3 AGTR2 YAP1 SAMD3 GXYLT2 KRT80 PYGO1 SMAD3 MDFI PTPN21 SLC49A3 IRAK1 TULP4 PDLIM3 ITM2A
CPA6 MYLK4 PHGDH C4orf46 TRPV4 PTPRD MEOX1 YWHAZ TRIM68 CDYL2 CYP27C1 GPBP1L1 LDLRAD4 GSE1 KCNC4 EIF2S3 PLEKHG5 NCBP3 FNDC1 TRIM55 USP28 SLC25A34 SETD5 CSNK2A2 GPC6
RTN4 RNASEH1 NFATC1 KCNMA1 VCAN UBE2G2 TMEM63A FOXJ3 LTA4H SPARC CHRND DRP2 CCDC6 FSTL4 COL1A1 SLC17A7 TMEM131L FOXN4 ADA SIRAL2 CAB39 TBC1D1 MMP9 LRCH1 HTRA1
RASSF3 DNASE1 SRGAP2B HOXD1 AIF1 CPXM2 FOXC1 ABL2 LRRC3B TTC3 NUAK1 PROKR1 RGS10 EYA1 ATP2B1 MTOR GREP1 XPO5 UBN1 PLCL2 FBN2 PADI2 RBM20 MYO18B BMP4
WNT9A THBS2 PTGIS SMAP1 REST LINC02798 SPATS2 GJA1 AHR PCDHB16 PRICKLE2 AARS1 EYA4 PEAK1 NBEAL2 SERTM1 FRY CHD4 MACF1 MACROH2A2 CLUL1 RASL11B INKA1 SERTAD4 MAST2
FGF18 TMEM119 DDX60 MBTPS1 ZFHX3 ALPK3 TMEM268 TRAF3IP3 NRP2 FRMPD1 PLS3 INPPL1 LRIG3 POLA1 ADAMTS16 MEGF10 CCDC3 DOCK6 SCUBE3 MTCL1 DSCAML1 KDM5B SKIL NR1D2 SLC25A21
HRK COMP KNDC1 TBC1D8 RSAD2 PABPC4L SEMA4D TNK2 OAS2 NCS1 PTPRT HDLBP BMF RAB32 PACSIN1 MIMS2 ARHGEF37 OSBPL6 GDF6 PDGFC COL6A3 MINAR1 PRDM15 EML4 C1orf54
NAV3 NECTIN1 SMCO4 DZIP1L NSD2 HOPX SPSB1 PHF20 CDKAL1 CHRFAM7A HOMER2 NEDD4L IRF2BP2 CPSF2 HOXA10 TMEM200A OTOR PITRM1 KIAA1755 RFLNB FMNL3 MYOM3 SHROOM3 CUX1 ALPL
POSTN TSLIG3A SLFN11 MTHFD2 SERTAD2 TANC2 ZNF367 PTGDR TEX2 AJUBA CDH11 WBP1L TGFBI MKX RUNX1 ALPK2 NRG1 ACOT11 PAX1 ILKAP PRSS35 TNS3 ZBTB44 FGF9 DAPK2
DOP1B UBQLNL PLXDC2 NRK EHD4 PLEKHD1 SLC24A3 PHEX GAS1 LTBP3 OLFML2A INPP5J ERG DACT1 PID1 FZD4 LTBP1 EPHA4 ZNF106 FBXO10 NCAM1 SCX TTI1 FMNL1 SRC
MEX3C PRUNE2 TNFSF4 DEPP1 TENM4 TMEM244 SOX30 TMEM209 KSR1 TRIM14 TLCD4 COL23A1 SEL1L3 GTF3C1 FN1 VAC14 JAM3 CELF2 LRRN1 MPZ GRB14 LYPD6 EGFL6 MTHFD1L SUDS3
RAI14 TP53 SCARA3 RRBP1 MDN1 DDAH1 FBXL22 ELFN1 CLSTN2 SNTB1 DOCK1 APLNR KPNA2 KDM1A OSBP2 GDNF LAMA5 RYR2 PALLD TMPO TENM3 EPHB3 PITX1 DSE DDI2
GBP2 PIEZO2 DAZL LRBA ERVMER34-1 CHODL STC1 RELL1 DEF6 NTF3 MAN1A1 PTGES2 BNC2 LUZP1 MMP16 DCHS2 ITGB6 EPHX1 GZF1 COL11A2 BTN3A1 ADCY1 MMP14 SPIN4 LONP1
JAM2 TBX3 MARS1 C10orf71 IPO5 KCNJ6 ANKRD44 ZNF592 ITGA4 PIK3R6 MXRA5 SIAH3 MFAP2 FSCN2 S100PBP KCNA1 ARHGAP28 SPG21 GNAT3 RREB1 BICC1 ASS1 IFNGR2 PRKAB2 MAP4
RAB29 POU3F1 GPRC5B NDP SSC4D KIF26B PSME4 LIMK2 ZFYVE26 LOC102724428 C1QTNF3 ALAD IFNAR2 ABLIM3 SYNC RAB11FIP4 PDGFA TSHZ3 VPS26C GTF2IRD1 ADGRA3 PPP3CA CLCN5 DDIT4L PRKCSH
SCRG1 SORCS2 CDCA7L HPSE2 COL19A1 GABRB2 RBFOX2 PDZRN3 CLASP1 CDC42SE1 IARS1 ADGRG5 CHFR HRNR RIMS4 RD3 CPLX4 INTS6L FYCO1 FOXP4 COL2A1 NIBAN1 PFN2 FOXD4L5 SMIM29
FLRT2 INKA2 SH3PXD2A TP63 ALS2 SSC5D EIF3L LIMS1 FZD8 BAIAP2L1 CREG1 CCNI CCND2 RGS5 CSRNP2 ITGA6 CNOT6L SIX2 SYNJ2 PRAG1 MFAP3L KDM2A AOPEP SLC35F3 OGN
VPS37B VASH2 MYL5 FAT1 C3orf52 GAS2 PRG2 SIM2 TMCC2 NOTCH2 GLI2 SLC25A37 KLHL14 BCAT1 CCDC169-SOHLH2 SULF2 CNRIP1 PITPNM3 SCARF1 CDK2AP1 KLHL18 ZNF705A KCNF1 IL34 ADAMTS17
SLC45A3 GIT2 JOSD1 SLC46A3 PSEN2 FGF11 SRGAP2C ABCC1 LZTS1 UTS2R MYH7B NES KCNK5 PLP1 ATP2B3 ZNF185 KCNH8 SLF1 CHRNB1 KLHDC10 AMIGO1 YES1 RAB15 APAF1 DYRK2
ACTN1 SYN2 EDNRA NTRK1 DYRK3 ITGA3 PRKCB ETV6 TMPRSS4 NPNT TRAF5 TRAF6 CHD3 SCO1 XPO4 IL11RA CAPN6 ABCB9 FAT4 MTURN WWTR1 CCDC134 ACVR2A ST6GAL2 ZNF853
PECR FOXO3B EIF4E2 MID2 SRGAP1 WDR5 GPX8 RASSF4 TRIM59 CACNA1C AEBP2 FMO1 JADE1 COPG2 PTGER2 ARMCX2 CHIT1 ATL2 GTPBP8 GUCY1A1 CD40 HOXC11 SULF1 GATA6 KHDRBS1
DGKB MFAP4 HTR1E PRLR SLF2 MAP3K14 NT5C2 FARP1 MYH3 COLGALT2 SCAF11 SFRP2 TNNC1 PER3 ARID1B VGLL4 ANGPTL2 PARM1 PTGFRN DEPDC7 HTR7 E2F3 TNIK PTK7 USP4
ADAM19 KREMEN1 SVIL PRSS12 SPRY1 POLR1A LRP12 IL4R PAPSS1 ST3GAL2 LIMA1 HTR4 HS6ST2 TRIP12 CDH19 RNF144A ANKFN1 ASPN ITSN2 PWWP3A KCNK1 SLC6A6 DCT AMPH ADAMTS8
ADCY7 ROS1 SEMA3C P3H1 HIPK3 SHD NOX4 BRD3 DENND1B C4orf54 F13A1 TCP11L1 PITX3 LRRC1 XYLT1 CSDE1 SNX5 PKNOX2 CHST6 NCBP1 KRABD2 SPON1 AZIN2 NFIB LOC102724023
SLC44A3 METTL9 PAFAH2 SIX1 FZD2 KANK4 AKR1C2 TBC1D2 ILDR2 EXOC3L4 HDIP1 ZSCAN2 SGCD SLC35G1 PDE11A FAM78A CDC50B NPC2 UBR4 MPPED2 FOXS1 SYTL3 ARSI TCP1 PRKAR2A
GMPS SEMA3F TLE3 NNMT MATN4 TMEM131 CAMK1D ITPR1 ADAMTSL2 NUP205 SYNPO FLRT3 IL27RA CDV3 SAMD4A PCNX1 MLXIP ATXN1 OLFML3 PDGFRA CSDC2 ZNF48 ZNF697 CARS1 OSBPL10
GATM CASZ1 NHS PDE1C GFAP NEXMIF OXCT1 CHRNG FBXW7 CCNG2 KPNA3 NPY2R PLBD1 SOS1 ACACA GGA2 AKT3 ASNS ERLN ASXL1 ITIH5 RNF103 PRSS23 SPNS1 CASS4
FBL OTUD4 BLTP3A DAB2 PLXNC1 STARD8 LDLRAD3 PEAR1 FOXD4L4 BLMH SHISA2 PVR EDIL3 NR2E3 OAS1 AKR1C1 WNT10A TTLL4 RAPGEF1 KREMEN2 ALX4 TGIF1 PPFIA4 SLC16A9 CNKSR3
NFIA FST RBMS2 MFAP5 CEBPG SIX4 AKAP4 MEX3B ZNF385B CD96 HID1 CXCL12 TBX1 UXT CALN1 ARHGAP31 PRICKLE1 VLDLR LGR4 SPDYE17 MATN2 KNOP1 COL26A1 UST GFRA1
NBAS NSD1 OTUD7B LYPD6B BMP2 MOXD1 SYNE3 THBD SMARCA2 SEMA6A ZCCHC24 SPRING1 NFYA NECTIN3 SLC16A4 RAD54L2 RNF217 HHAT CDK14 LUM USP6 PKP1 CITED1 SEPTIN11 UBE2E3
FAM171A1 ACOXL ADPRM AMOT ESYT3 GLIS2 MACROH2A1 BHLHE40 EPHB2 TEX11 SRGAP2 VMP1 ADAMTS6 MSL1 SEPTIN8 TPST1 METAP1 CECR2 PACC1 CRISPLD1 SLC2A12 DEPTOR FCF1 TGFB3 KIRREL1
BTRC GOLGA6C CYYR1 CCNY TSTD2 RXRG SFRP1 IGSF3 TLL1 CUBN MRAS CACNA1G RGPD6 FBLN5 NPY1R AFAP1 DDX39B HIF1AN ITGAD NEFM UNC45B NAV2 CCN3 FAM186B ZNF704
ITM2B MIS18A BARX2 KLHDC4 AQP3 SLC26A2 LGI2 STK31 ZNF706 PRRC2B STK32A TMEM72 B4GALNT3 RGS4 CMTR2 COL14A1 PLCXD2 IL32 TLR5 MYO19 SLC12A7 IL17RD PHAF1 MRPS27 LRP5
PECAM1 DRC11 GJD4 NREP DOCK9 CSRP2 FMR1 SEPSECS CHST11 NRP1 SLC6A17 INSRR CCBE1 ADAMTS18 SLC7A7 SAMD11 MN1 KIF24 TRIL MDFIC RBBP4 NANOS1 ANKS1A HIVEP3 RAD54L
ADAMTS4 PCGF3 MYO1D INHBA COL16A1 SEMA6B CNTN6 MYOM1 SMAD7 SSH1 TBL1XR1 CLMP CNGA3 NFIX DOC2B CFB PIAS4 ERBB3 NEK7 SLC38A5 PURB ALDH1B1 CTNNA1 PITX2 SLC7A6
COL8A2 SYT6 PKDCC RYR1 NPEPPS MYH13 PPP1R13L OTUD3 IGF2BP1 ZNF496 SYTL5 ADAMTS1 HELB PHLDB2 PIK3C2B SYDE2 PLPP3 PROM1 LEFTY2 CSGALNACT2 SPTAN1 DUSP22 ZNF202 SEMA4F HUNK
IL1RAPL2 ALDH1A1 PAX9 CNN3 DNAH17 HEPH KIFC3 IGFBP3 ZNF827 APOL4 ENAH FREM1 GNB3 TGFBRAP1 CD247 PLCE1 PRDX1 IL13RA1 E2F8 FAAP24 ABCG1 MPG FLII LIF KLHL13
LRIG1 C11orf87 GNAL ZBTB40 DOK5 SMARCC1 BMPR2 MEF2A POMT2 NBPF14 CCDC80 SERPINB6 PLK2 FRAS1 PMEPA1 PNMA8A LRRC15 ZBED4

Study: GSE164874
